Gene list: FASTKD2
Organism: Homo sapiens
Source: Harmonizome dataset CM4AI KOLF21J CRISPRi Gene Perturbation Atlas
Set type: gene perturbation
Association: gene-gene perturbation associations by differential expression of gene A following perturbation of gene B
Measurement: gene expression by RNA-seq
FAST kinase domains 2. This gene encodes a protein that is localized in the mitochondrial inner compartment and that may play a role in mitochondrial apoptosis. Nonsense mutations have been reported to result in cytochrome c oxidase deficiency. [provided by RefSeq, Oct 2008] (NCBI Entrez Gene Database, 22868)

Increased expression (230):
ABCC11, CYP27B1, MYOCOS, TICAM1, IP6K3, RIPK4, GPR52, SPATA22, PLA2G4E, CPZ, CDKN2B, TNIP3, SERF1A, PADI6, SAMD15, UBA7, MAP3K19, MS4A5, NPBWR1, ZNF831, GUCY2D, HLA-DMB, MLANA, MEIS1, OR52H1,
OR5B12, HEATR9, PGAM4, WDR87, ACTL8, RLBP1, ATP13A5, SIX3, CST11, TNFRSF13B, PLEK, HTR6, USP26, HES5, OR2B6, SLC30A4, TNFSF13, GIMAP4, CXCL2, GADL1, B3GALT2, NCF4, ARRDC5, FOLR2, APOA2,
GJB3, HORMAD1, DDO, AFM, PAX3, CLEC19A, SLC25A41, OSR2, TMEM100, CD68, OR5H6, COXFA4L2, HTD2, SPATS1, ALDOB, VN1R1, DUSP9, POM121L2, SLC2A2, LOC107986837, IFIT1B, FAM240B, PMIS2, SPATA31F3, SPMIP2,
EPCIP, PPIAP39, RPS21-DT, TERB1, DUSP29, CFAP119, CCN6, ADRB1, MIOX, OR51M1, TFEC, NHLRC4, SCRT2, LOC124901449, PSAPL1, GOLGA6L2, MAGEB3, TUBA3E, PTPRH, MYH13, KLRF1, HTR3C, LTK, WNT9B, GPR132,
PTH, C6, PGLYRP2, BARX2, S100P, PRB4, ANKK1, HSPB9, POF1B, HHLA2, SDSL, PPP1R3G, CPSF4L, HEPACAM, AKNAD1, DRD2, APBB1IP, ZNF648, PPP1R14D, UNCX, TSSK1B, ZBED6, LAMP3, TMEM86B, OR1B1,
PRSS55, IER5L, PLEKHS1, APOF, SLITRK6, SLITRK1, TP53AIP1, PRKACG, CLDN34, HHIPL2, RERGL, ITPKA, WFDC11, NRSN1, GRM6, GRIFIN, GALNTL6, LGALS4, ART1, CFB, TYR, CORO6, B3GNT8, LRRC24, HBM,
SPAG8, ITGAD, HLA-DQA2, CYP4B1, LONRF3, ITGB3, LYZ, OR6J1, HIGD2B, LHX2, CCDC78, LINC02798, CHRNB4, ZNF175, PER1, TMEM272, PRR15L, CATIP, FAM135A, PROM1, DCXR, KLKB1, GABRA2, LDLRAD2, LDHAL6A,
AZU1, MIXL1, PCDHB12, IFI16, ZNF398, SNURF, DCDC2C, KCNJ8, SPATA32, ALDH5A1, AGPAT1, ARL17A, MICU2, ANXA8, NPPA, ZNF154, KDM1A, SDC1, GPRC6A, ZNF471, VTCN1, MARK3, EPS8, TSLIG2, POLK,
TRIM3, COX14, TBC1D4, DNMBP, ZNF704, TRPC4AP, ZNF615, GREB1L, ARMCX4, PDLIM3, FMN1, SERPINB6, H4C6, ZBTB43, BCKDHB, CHD4, FN1, TGFBR2, MED24, MASTL, TPR, TJP1, PLCB3, SYT15B, VANGL1,
CAPRIN2, TACR1, BMP7, EVL, RPL38

Decreased expression (120):
- MROH7 (maestro heat like repeat family member 7)
- LRRK2 (leucine rich repeat kinase 2)
- TIE1 (tyrosine kinase with immunoglobulin like and EGF like domains 1)
- PLCZ1 (phospholipase C zeta 1)
- VWA3A (von Willebrand factor A domain containing 3A)
- DOCK10 (dedicator of cytokinesis 10)
- SLC26A3 (solute carrier family 26 member 3)
- DDTL (D-dopachrome tautomerase like)
- SLC7A9 (solute carrier family 7 member 9)
- CHADL (chondroadherin like)
- ABHD15 (abhydrolase domain containing 15)
- CXCR2 (C-X-C motif chemokine receptor 2)
- CCR3 (C-C motif chemokine receptor 3)
- C1QTNF2 (C1q and TNF related 2)
- LTBP2 (latent transforming growth factor beta binding protein 2)
- CA1 (carbonic anhydrase 1)
- F7 (coagulation factor VII)
- TMPRSS7 (transmembrane serine protease 7)
- RAB7B (RAB7B, member RAS oncogene family)
- LANCL3 (LanC like family member 3)
- GBX1 (gastrulation brain homeobox 1)
- MUCL3 (mucin like 3)
- ADCY4 (adenylate cyclase 4)
- STOML1 (stomatin like 1)
- GPR150 (G protein-coupled receptor 150)
- NMBR (neuromedin B receptor)
- RASSF5 (Ras association domain family member 5)
- TRPC6 (transient receptor potential cation channel subfamily C member 6)
- RTL5 (retrotransposon Gag like 5)
- ECM1 (extracellular matrix protein 1)
- GGTA1 (glycoprotein alpha-galactosyltransferase 1 (inactive))
- TNS4 (tensin 4)
- SPEGNB (SPEG neighbor)
- DONSON (DNA replication fork stabilization factor DONSON)
- CHMP6 (charged multivesicular body protein 6)
- PSMD3 (proteasome 26S subunit, non-ATPase 3)
- TENT5A (terminal nucleotidyltransferase 5A)
- HMCN2 (hemicentin 2)
- C16orf95 (chromosome 16 open reading frame 95)
- POC5 (POC5 centriolar protein)
- ASNS (asparagine synthetase (glutamine-hydrolyzing))
- EID3 (EP300 interacting inhibitor of differentiation 3)
- ZNF723 (zinc finger protein 723)
- TMEM106A (transmembrane protein 106A)
- ZNF836 (zinc finger protein 836)
- TGFB1I1 (transforming growth factor beta 1 induced transcript 1)
- PRKD1 (protein kinase D1)
- TMEM190 (transmembrane protein 190)
- SYN2 (synapsin II)
- CAPN3 (calpain 3)
- NME7 (NME/NM23 family member 7)
- MSR1 (macrophage scavenger receptor 1)
- ATP2A1 (ATPase sarcoplasmic/endoplasmic reticulum Ca2+ transporting 1)
- HMOX1 (heme oxygenase 1)
- MRPL47 (mitochondrial ribosomal protein L47)
- CLSPN (claspin)
- SLC35E3 (solute carrier family 35 member E3)
- NCR1 (natural cytotoxicity triggering receptor 1)
- FGF22 (fibroblast growth factor 22)
- CASR (calcium sensing receptor)
- FRMPD2 (FERM and PDZ domain containing 2)
- LSM11 (LSM11, U7 small nuclear RNA associated)
- CLIC1 (CLIC family member 1)
- PLEKHM1 (pleckstrin homology and RUN domain containing M1)
- KIF4A (kinesin family member 4A)
- TNFRSF13C (TNF receptor superfamily member 13C)
- FASTKD2 (FASTK mitochondrial RNA regulator 2)
- CDIN1 (CDAN1 interacting nuclease 1)
- FPGT (fucose-1-phosphate guanylyltransferase)
- INCENP (inner centromere protein)
- OR56A1 (olfactory receptor family 56 subfamily A member 1)
- CREG2 (cellular repressor of E1A stimulated genes 2)
- CCDC157 (coiled-coil domain containing 157)
- BRICD5 (BRICHOS domain containing 5)
- DHRS2 (dehydrogenase/reductase 2)
- PTGES3 (prostaglandin E synthase 3)
- CALB1 (calbindin 1)
- EFHC1 (EF-hand domain containing 1)
- MRPL38 (mitochondrial ribosomal protein L38)
- SHISAL2A (shisa like 2A)
- CRLF3 (cytokine receptor like factor 3)
- CFAP20 (cilia and flagella associated protein 20)
- SGCZ (sarcoglycan zeta)
- SEC22B (SEC22 homolog B, vesicle trafficking protein)
- PHB2 (prohibitin 2)
- SELENOT (selenoprotein T)
- SVOPL (SVOP like)
- U2AF1 (U2 small nuclear RNA auxiliary factor 1)
- UFD1 (ubiquitin recognition factor in ER associated degradation 1)
- ZNF717 (zinc finger protein 717)
- SPEG (striated muscle enriched protein kinase)
- MTRFR (mitochondrial translation release factor in rescue)
- SLC22A31 (solute carrier family 22 member 31)
- LYPD6 (LY6/PLAUR domain containing 6)
- BTBD17 (BTB domain containing 17)
- FOXN2 (forkhead box N2)
- DPP10 (dipeptidyl peptidase like 10)
- OGFOD1 (2-oxoglutarate and iron dependent oxygenase domain containing 1)
- CDC34 (cell division cycle 34, ubiquitin conjugating enzyme)
- CRYBB1 (crystallin beta B1)
- MFF (mitochondrial fission factor)
- TKT (transketolase)
- SNED1 (sushi, nidogen and EGF like domains 1)
- SDHAF1 (succinate dehydrogenase complex assembly factor 1)
- TIAM2 (TIAM Rac1 associated GEF 2)
- FNBP4 (formin binding protein 4)
- PSMB1 (proteasome 20S subunit beta 1)
- RABL6 (RAB, member RAS oncogene family like 6)
- RBM12 (RNA binding motif protein 12)
- MTMR8 (myotubularin related protein 8)
- GLRX2 (glutaredoxin 2)
- LAMTOR1 (late endosomal/lysosomal adaptor, MAPK and MTOR activator 1)
- CLDN4 (claudin 4)
- CTBP1 (C-terminal binding protein 1)
- COPS9 (COP9 signalosome subunit 9)
- GPATCH1 (G-patch domain containing 1)
- LMTK3 (lemur tail kinase 3)
- DSCAM (DS cell adhesion molecule)
- RPAIN (RPA interacting protein)
- RNF19B (ring finger protein 19B)
